CPC019 HT29 6H-BRD-K50204028-10.0
Homo sapiens, Enrichr library LINCS L1000 Chem Pert

Set type: genes differentially expressed after treatment with a drug or compound
Resource: https://clue.io/

Up-regulated or higher (40):
ABCA1 ACSBG1 ADM AMDHD2 APOE ARHGAP28 ARRB2 ASIC2 AZGP1P1 BATF BCL6 CA12 CARMIL1 CCND3 CD44 CEP72 CEP76 COL1A1 CTRB2 DDIT4 DTNA EBLN2 EDEM3 EPHA3 ERLIN1
FAM149B1 FZD1 GMCL1 HLF HLTF MNAT1 NAXD NFATC3 NOTCH1 POLE2 REEP5 SH3BP5 SORBS3 TCERG1 TSPAN3

Down-regulated or lower (16):
- ACOX1 (acyl-CoA oxidase 1)
- APOOL (apolipoprotein O like)
- ARSD (arylsulfatase D)
- CAPN1 (calpain 1)
- CD7 (CD7 molecule)
- CYP1A2 (cytochrome P450 family 1 subfamily A member 2)
- FAM120A (family with sequence similarity 120 member A)
- FAM135A (family with sequence similarity 135 member A)
- ITGA8 (integrin subunit alpha 8)
- KIF18B (kinesin family member 18B)
- LHX1 (LIM homeobox 1)
- PKLR (pyruvate kinase L/R)
- PLCB3 (phospholipase C beta 3)
- UBE2L6 (ubiquitin conjugating enzyme E2 L6)
- ZNF862 (zinc finger protein 862)
- ZNHIT3 (zinc finger HIT-type containing 3)
